Gene list: sulconazole-3373
Species: Homo sapiens
Database: Harmonizome dataset CMAP Signatures of Differentially Expressed Genes for Small Molecules
Set type: small molecule perturbation
Association: gene-small molecule associations by differential expression of gene following small molecule perturbation
Measurement: gene expression by microarray

Increased expression (99):
AKAP8L, ARC, ATF3, BDKRB2, BIRC3, CARD9, CCDC71, CD52, CHAC1, COPA, CPLANE1, CPQ, CYP26A1, CYP2A7, DAPK3, DDIT3, DDX60, DLX2, DMP1, DUSP1, EGR1, EGR2, ELL2, EPB41L4B, EPX,
ERBB2, ERCC2, FGF18, FOS, GABARAPL1, GALR2, GEM, GNA15, GPR15, H2BC11, H3C2, H4C5, H4C8, HMGCS1, HSPA6, IFIT1, INHBE, IRS2, ITGB3, ITGB6, JUN, KCNS1, KIF21B, KLF2, KLF6,
KLHL25, KRT17, LILRB3, LRRC17, MAFF, MAPK8, MAPRE3, MCL1, MTHFR, MYOF, NOTCH3, NR1H4, NR4A1, NUP188, NUPR1, OASL, PIP5K1A, PLXNA2, POU3F4, PSG4, RGS2, RNASE4, RNF17, RPL13P5, RPS4Y1,
RUNX1, SH3BP2, SIX3, SLC35E2A, SLC7A1, SPTLC3, SRCAP, SRSF7, ST8SIA3, SYCE1L, TBXA2R, TENT5C, TEX14, TJAP1, TNFAIP3, TNP2, TRMT9B, TSC22D3, WLS, ZC2HC1C, ZFP36, ZNF407, ZNF440, ZRSR2P1

Decreased expression (98):
GRAMD1C, ETV6, ASB8, SCAI, TRMT2B, XRCC2, ABHD18, GLB1L, RNF2, GTF2H3, C6orf47, RNF208, FLJ22184, GUSBP3, TBC1D2, YIF1B, RALGPS2, NALF2, SNORA21, DENND4C, TIMM50, MAP3K1, DIP2A, SUZ12P1, PLIN3,
PIM2, TUBA3C, CALML5, AKIP1, WDR76, NPFFR1, KIAA0894, ZNF721, BTBD8, ATP8B1, ZNF446, NABP2, RFWD3, LOC100287590, TMUB2, GK3, MYO1D, KLC2, TBL1XR1, DPY19L1P1, GINS4, PCOTH, VPS50, AFAP1, NRSN2,
SRD5A3, ARSB, LINC00597, CILK1, USB1, DMC1, NPY1R, RHBG, SLC52A1, MACF1, ZNF160, BGLAP, TDRD1, SPTBN2, STRN, LINC03124, ALPK1, KRT8P12, ZNF750, CDKN2D, ACSL4, TBC1D19, LRRC37A3, ZNF611, PHACTR4,
ADRA2C, HDAC11, GNAZ, ZNF286A, PEX26, SDC3, GPR143, EGFL7, GRTP1, ZNF652, HDAC7, SLC12A5, GMPR, PRAMEF11, RPL23AP32, VGF, MXD3, SIGLEC15, POLR1B, PRRG4, CTDP1, NACA4P, MC1R
